# Ibuprofen-263 mg/kg in Corn Oil-Rat-Liver-1d

Organism: Rattus norvegicus
Source: Enrichr library DrugMatrix
Set type: genes differentially expressed in rat or human cells and tissues after a compound
Resource: https://ntp.niehs.nih.gov/drugmatrix/

Up-regulated or higher (298):
S100a9 Ivd Shmt2 Igfbp2 C3 Mbl1 Derl1 Copz1 Fgb Tmub1 Cidea Pdia5 Ninj1 Acadvl RGD1565157 Acox2 C2 Slc38a3 Gabarap Echdc2 Eif2s2 Pdia3 Nnt Dpys C1s
Rps20 Tmem176a Arhgef12 Ndufb7 Adora1 Klkb1 Jak3 Bsg Hpn Decr1 Cpne8 Rpl23 Orm1 Gmppa Oaf Tgoln2 Atp6v0b Pacc1 Enpp2 Mtarc1 Irf7 Tmed9 Ssr2 Mrps16 Havcr1
Itih3 Rdh11 Acbd6 Fabp7 Cd302 Slc25a33 Psmd4 Acadl Hnrnpk Creld2 Dnajb9 Icam1 Yars1 Acss2 Prkar2a Mtarc2 Apoa1 Cpn1 Jtb Herpud1 Cyp2a2 Erlin1 Adh7 Nrbp2 Tmem9b
Hacl1 Fam111a Lias Fdft1 Lss Fahd2a Rab5if Ghdc Acox1 Aadat Col18a1 Rnd2 Jade1 Hp Cope Slc19a2 Hadhb Gadd45a Eif4ebp1 Lcn2 Tm9sf2 F5 Rrbp1 Atp5f1a Irak1
Sec11a Fkbp11 Vrk3 Acads Rps10 Pcolce Serpina10 Adtrp F10 Aig1 Eef2 Serf2 Dcn Itih4 Nipsnap1 RGD1565889 Os9 Asgr1 Nupr1 Serping1 Hsd17b2 Galnt11 Eef1b2 Tmem205 Cars1
Selenop Serp1 RGD1561181 Uox Psat1 Sdf2l1 Acad8 Sdc2 Gspt1 HSD3B Afg3l2 Emc3 C5h1orf50 Slc27a2 Adh1c Arap1 Urah Cpb2 C13h1orf115 Ndufs2 Tprg1l Abhd2 Erp29 Rpsa Pbld1
Usp18 Plekhb1 Shfl Glyatl2 Sod2 Pon1 Abcb11 Dcxr Lsr Mst1 Mpnd Tpt1 Bri3 Ndufb11 Yipf1 Mvk Hadh Mat1a Reep6 Mrpl53 Bcap31 Sec11c Auh Cops4 Tacr1
Dnpep Timm13 Fads2 Acat1 Copa Spcs3 Sc5d Hnrnpm Cyp2c6 Rbp1 Arf5 Fetub Eci3 Rps15 Cp Enc1 Copb2 Nr1d2 Upb1 Naxd Oas1k Rpl39 Rnf130 Iars1 Smad5
Cyp7a1 Fth1 Acaa1b Eif3a Cxcl1 Ehhadh Lbp Nme2 Ebp Pigr Xylb Acaa2 Wsb2 Dnajc3 Tmed2 Ppdpf Sec22b Osgin1 Stat3 Mrps5 Ccs Tram1 Thnsl2 Kdelr2 Pold4 Akr1c3
Rab29 Serpina11 Nipsnap3a Rnf128 Eif3h Ndufb5 Nherf1 Ndufa3 Gys2 Furin Cox7b Lamp2 Myd88 Manf Echdc1 Tmem248 Sult1e1 Idi1 Nedd4 Pgap6 Stap2 Asic3 Dph3 Kdelr1 Sars1
Clu SULT1C1 As3mt Mrpl41 Tln2 P4hb Prxl2b Isyna1 Stt3b Hrg Tmed10 Pmvk Cpt1a Slc22a18 Ssr1 Selenof Dram2 Yipf5 Plpp5 Tm4sf4 Lrp1 Gne Cdv3l1 Smim14 Vtn
Slc22a7 Rps19 Rbm8a Fbxw5 Asgr2 Lars1 Msmo1 Mtus1 Rab17 Gars1 Prelid1 Sorbs1 Vnn1 Serpina3n Immt A2m Sar1b Churc1 Serpina7 Anpep Slc38a4 C4bpa

Down-regulated or lower (302):
Abcb6, Abcc2, Acadm, Acly, Acsl1, Acsl4, Acta2, Acy1, Adi1, Adipor2, Adora3, Ahcy, Akap4, Akr1c14, Akr1d1, Akr7a3, Alb, Ammecr1l, Ang, Apcs, Apoa2, Apoa5, Apoc1, Arhgef19, Aspg,
Tat, Atp5f1c, Atp5f1d, Atp5mc1, Atp5pb, Atp5po, Avpr1a, Azgp1, Banf1, Bkgd, Bmal1, Btf3, C1qa, C1qb, C1qbp, C5l1, C9, Ca3, Calm2, Calm3, Canx, Ccdc47, Ccl6, Cd14, Cd1d1,
Cd74, Cdc42, Cdc50a, Cdh1, Cdh17, Cdk1, Cdo1, Cebpa, Ces1c, CES5, Cideb, Cisd1, Clp1, Clpx, Cmbl, Cops9, Cox5a, Cpq, Creg1, Crem, Crym, Csad, Csrp1, Cstb, Cth,
Ctsc, Ctsf, Ctss, Cyb5a, Cycs, Cyp1a2, Cyp2c11, Cyp2c22, Cyp2e1, Cyp2f4, Cyp3a18, Cyp3a23-3a1, Cyp4f6, Cyp51, Ddc, Depp1, Dgat2, Dmgdh, Dnajc9, Dnase1l3, Dohh, Dstn, Dusp2, Dynlt3, Echs1,
Eif4a1, Eif4g2, Eif5, Enpep, Enpp1, Ephx1, Ephx2, Ethe1, Fabp1, Fbxo9, Fcna, Fmo1, Fmo3, Ftcd, G0s2, G6pc1, Gamt, Gbe1, Gc, Gck, Gckr, Gclc, Gjb1, Glod5, Glul,
Gnmt, Grhpr, Gsr, Gsta2, Gstm1, Gsta3, Gstt3, Haao, Hacd2, Hal, Hao2, Hmga2, Hmgcs1, Hmgn1, Hsd17b6, Hspa5, Hspe1, Id2, Id3, Igfbp3, Inhbe, Inpp5d, Insig2, Isca2, Kcna2, Pnp,
Kynu, Lamtor1, Lcat, Ldha, Ldhal1, Lipc, LOC100125365, LOC100910973, LOC120101643, LOC302085, LOC685548, Lypla2, Maob, Map2k5, Marchf6, Me1, Mgmt, Mgst1, Mif, Mmp2, Mpc1, Mrfap1, Mrpl30, Mrps12, Mtch2,
Myo1b, Nedd8, Nfe2l2, Nit2, Nlgn2, Nme1, Npm1, Nptxr, Nqo1, Nr1h4, Nrep, Nt5e, Nudt4, Otc, Pabir1, Pah, Papss2, Pck1, Pecr, Pemt, Pgam1, Pgk1, Pgrmc1, Phb2, Phlda3,
Pkdcc, Plg, Plk2, Pnrc1, Popdc2, Ppa1, Ppp1r3c, Ppp4r3a, Prdx1, Prodh2, Prph, Prpsap2, Psma1, Psma5, Psma6, Psmb10, Psmb3, Psmb4, Psmb9, Psmc1, Psmc2, Psmd11, Psmd2, Psmg1, Pts,
Pttg1ip, Pxmp2, Rab11a, Ran, Rarres2, Rbis, Rcbtb2, Rdh16, RGD1563521, RGD1564906, Rhog, Rida, Rnase4, Rpl10, Rpl12, Rpl29, Rps17, Rps3a, Rps6, Rraga, Rrp7a, RT1-Da, Sccpdh, Selenow, Serpina3c,
Serpina3m, Sert1, Sigmar1, Skic8, Slc10a1, Slc16a1, Slc25a25, Slc25a3, Slc25a30, Slc40a1, Slc7a9, Slco1a1, Slco2b1, Smpd1, Snw1, Sod1, Sparc, Spc24, Spp2, Srd5a1, Srsf5, Stac3, Stmn1, Sub1, Sult2a1,
Sumo3, Swi5, Tars1, Tbce, Tcp1, Tent2, Tfrc, Timm23, Tmbim6, Tmed7, Tmem50a, Tnf, Tpm4, Tsc22d1, Tsku, Tst, Tubb4b, Txn1, Ubl3, Ugp2, UGT1A6, Ugt2b15, Use1, Wbp2, Zfp36l1,
Znrf1
